# BRD-K49669041_BX-912_SKBR3_24_h_3.33_um

Organism: Homo sapiens
Source: Harmonizome dataset LINCS L1000 CMAP Signatures of Differentially Expressed Genes for Small Molecules
Set type: small molecule perturbation
Association: gene-small molecule associations by differential expression of gene following small molecule perturbation
Measurement: gene expression by L1000 assay

Increased expression (36):
MYH10, INPP4B, MXRA7, 1060P11.3, IGFBP7, PFKP, SCGB2A1, LGALS1, BASP1, PPP1R3C, PYGL, CXCR4, HNRNPD, SOX9, FN1, KCNMA1, VIM, SPARC, KIAA0753, ADD3, GPD1L, MSLN, DAXX, SESN1, ZNF365,
SLC7A11, NOTCH2NLA, MAGEA3, EEF1A2, MAGEA6, ST6GALNAC2, MLLT11, CST3, ID4, LOC100505650, TSPAN8

Decreased expression (56):
- LMO3 (LIM domain only 3)
- EPHA3 (EPH receptor A3)
- A2M (alpha-2-macroglobulin)
- PLAC8 (placenta associated 8)
- TXNIP (thioredoxin interacting protein)
- CASP10 (caspase 10)
- JADE2 (jade family PHD finger 2)
- MX1 (MX dynamin like GTPase 1)
- SELENOW (selenoprotein W)
- PELI1 (pellino E3 ubiquitin protein ligase 1)
- ADGRF5 (adhesion G protein-coupled receptor F5)
- HSPB1 (heat shock protein family B (small) member 1)
- HOXC10 (homeobox C10)
- CEP15 (centrosomal protein 15)
- IFITM1 (interferon induced transmembrane protein 1)
- TPSB2 (tryptase beta 2)
- IGKV3-20 (immunoglobulin kappa variable 3-20)
- PLPP3 (phospholipid phosphatase 3)
- SLC25A14 (solute carrier family 25 member 14)
- IGFBP5 (insulin like growth factor binding protein 5)
- TPSAB1 (tryptase alpha/beta 1)
- IGKV1-5 (immunoglobulin kappa variable 1-5)
- CALML4 (calmodulin like 4)
- MX2 (MX dynamin like GTPase 2)
- SELENOP (selenoprotein P)
- IGHM (immunoglobulin heavy constant mu)
- HPGD (15-hydroxyprostaglandin dehydrogenase)
- NEFH (neurofilament heavy chain)
- CAPN1 (calpain 1)
- IGKC (immunoglobulin kappa constant)
- KLF10 (KLF transcription factor 10)
- IGKV4-1 (immunoglobulin kappa variable 4-1)
- HOXD1 (homeobox D1)
- ATP2A3 (ATPase sarcoplasmic/endoplasmic reticulum Ca2+ transporting 3)
- IGHD (immunoglobulin heavy constant delta)
- CPM (carboxypeptidase M)
- TMEM176B (transmembrane protein 176B)
- AKR1C1 (aldo-keto reductase family 1 member C1)
- CCN2 (cellular communication network factor 2)
- CXCL14 (C-X-C motif chemokine ligand 14)
- RGCC (regulator of cell cycle)
- RHOB (ras homolog family member B)
- CPA3 (carboxypeptidase A3)
- CMAHP (cytidine monophospho-N-acetylneuraminic acid hydroxylase, pseudogene)
- ALOX5 (arachidonate 5-lipoxygenase)
- MMP3 (matrix metallopeptidase 3)
- CD24 (CD24 molecule)
- PTP4A3 (protein tyrosine phosphatase 4A3)
- IGLJ3 (immunoglobulin lambda joining 3)
- SDC2 (syndecan 2)
- LSM5 (LSM5 homolog, U6 small nuclear RNA and mRNA degradation associated)
- NELL2 (neural EGFL like 2)
- ADM (adrenomedullin)
- AKR1C2 (aldo-keto reductase family 1 member C2)
- NTS (neurotensin)
- TMEM176A (transmembrane protein 176A)
